# Eplerenone

Organism: Homo sapiens
Source: Enrichr library Proteomics Drug Atlas 2023
Set type: proteins whose abundance changes after treatment with a compound
Resource: https://www.nature.com/articles/s41587-022-01539-0

Up-regulated or higher (146):
- SRRD (SRR1 domain containing)
- PAFAH1B2 (platelet activating factor acetylhydrolase 1b catalytic subunit 2)
- ZNF503 (zinc finger protein 503)
- PRDM4 (PR/SET domain 4)
- MEST (mesoderm specific transcript)
- DCBLD1 (discoidin, CUB and LCCL domain containing 1)
- COL14A1 (collagen type XIV alpha 1 chain)
- CNTLN (centlein)
- TRIP12 (thyroid hormone receptor interactor 12)
- JOSD1 (Josephin domain containing 1)
- PGAM1 (phosphoglycerate mutase 1)
- TNFAIP1 (TNF alpha induced protein 1)
- RPN2 (ribophorin II)
- PRKCH (protein kinase C eta)
- SOCS7 (suppressor of cytokine signaling 7)
- PAH (phenylalanine hydroxylase)
- SPIN4 (spindlin family member 4)
- TRIM28 (tripartite motif containing 28)
- CYP2U1 (cytochrome P450 family 2 subfamily U member 1)
- AUNIP (aurora kinase A and ninein interacting protein)
- YBEY (ybeY metalloendoribonuclease)
- PIP5K1A (phosphatidylinositol-4-phosphate 5-kinase type 1 alpha)
- PPP1R11 (protein phosphatase 1 regulatory inhibitor subunit 11)
- CCDC170 (coiled-coil domain containing 170)
- ZNF729 (zinc finger protein 729)
- MYZAP (myocardial zonula adherens protein)
- RAB2A (RAB2A, member RAS oncogene family)
- RAD51D (RAD51 paralog D)
- IMMP2L (inner mitochondrial membrane peptidase subunit 2)
- FBXL2 (F-box and leucine rich repeat protein 2)
- AGTRAP (angiotensin II receptor associated protein)
- LZTS1 (leucine zipper tumor suppressor 1)
- RAN (RAN, member RAS oncogene family)
- PCTP (phosphatidylcholine transfer protein)
- ZNF226 (zinc finger protein 226)
- NUCKS1 (nuclear casein kinase and cyclin dependent kinase substrate 1)
- RBMXL3 (RBMX like 3)
- E2F8 (E2F transcription factor 8)
- PTBP1 (polypyrimidine tract binding protein 1)
- MGLL (monoglyceride lipase)
- TRPT1 (tRNA phosphotransferase 1)
- BRD10 (bromodomain containing 10)
- SLC25A33 (solute carrier family 25 member 33)
- PPP3CB (protein phosphatase 3 catalytic subunit beta)
- SARDH (sarcosine dehydrogenase)
- RASSF7 (Ras association domain family member 7)
- MKS1 (MKS transition zone complex subunit 1)
- CC2D2A (coiled-coil and C2 domain containing 2A)
- FKBP1A (FKBP prolyl isomerase 1A)
- NR1D2 (nuclear receptor subfamily 1 group D member 2)
- ZNF761 (zinc finger protein 761)
- CRTC3 (CREB regulated transcription coactivator 3)
- RPL32 (ribosomal protein L32)
- ZNF552 (zinc finger protein 552)
- ZNF652 (zinc finger protein 652)
- ARG2 (arginase 2)
- UBE2A (ubiquitin conjugating enzyme E2 A)
- FAM171A2 (family with sequence similarity 171 member A2)
- RNASE4 (ribonuclease A family member 4)
- TMEM64 (transmembrane protein 64)
- OPA3 (outer mitochondrial membrane lipid metabolism regulator OPA3)
- CD81 (CD81 molecule)
- RPL30 (ribosomal protein L30)
- ZNF483 (zinc finger protein 483)
- KHNYN (KH and NYN domain containing)
- LMCD1 (LIM and cysteine rich domains 1)
- TTC14 (tetratricopeptide repeat domain 14)
- CEP104 (centrosomal protein 104)
- KCTD5 (potassium channel tetramerization domain containing 5)
- OTC (ornithine transcarbamylase)
- PIP (prolactin induced protein)
- TIPE1 (TNF alpha induced protein 8 like 1)
- SLC35F3 (solute carrier family 35 member F3)
- KMT2B (lysine methyltransferase 2B)
- CFD (complement factor D)
- POLR2K (RNA polymerase II, I and III subunit K)
- SPPL3 (signal peptide peptidase like 3)
- HNRNPA2B1 (heterogeneous nuclear ribonucleoprotein A2/B1)
- PPT2 (palmitoyl-protein thioesterase 2)
- RTN4RL2 (reticulon 4 receptor like 2)
- ABHD13 (abhydrolase domain containing 13)
- PLEKHH2 (pleckstrin homology, MyTH4 and FERM domain containing H2)
- HMGB2 (high mobility group box 2)
- ATP5PB (ATP synthase peripheral stalk-membrane subunit b)
- DYRK2 (dual specificity tyrosine phosphorylation regulated kinase 2)
- MSX1 (msh homeobox 1)
- MYH3 (myosin heavy chain 3)
- CFAP410 (cilia and flagella associated protein 410)
- TSLIG3B (tRNA splicing ligase complex subunit 3B)
- DCAF12 (DDB1 and CUL4 associated factor 12)
- HIPK3 (homeodomain interacting protein kinase 3)
- RIBC2 (RIB43A domain with coiled-coils 2)
- PTPRB (protein tyrosine phosphatase receptor type B)
- SPCS1 (signal peptidase complex subunit 1)
- MPHOSPH6 (M-phase phosphoprotein 6)
- TSN (translin)
- FAAP24 (FA core complex associated protein 24)
- ZC3H12A (zinc finger CCCH-type containing 12A)
- ACVR1B (activin A receptor type 1B)
- AMPD1 (adenosine monophosphate deaminase 1)
- NDFIP1 (Nedd4 family interacting protein 1)
- PLEKHJ1 (pleckstrin homology domain containing J1)
- DLG3 (discs large MAGUK scaffold protein 3)
- ARHGEF6 (Rac/Cdc42 guanine nucleotide exchange factor 6)
- SERGEF (secretion regulating guanine nucleotide exchange factor)
- REV3L (REV3 like, DNA directed polymerase zeta catalytic subunit)
- TMEM14C (transmembrane protein 14C)
- ZCCHC24 (zinc finger CCHC-type containing 24)
- BPTF (bromodomain PHD finger transcription factor)
- ZNF175 (zinc finger protein 175)
- TNNC2 (troponin C2, fast skeletal type)
- VAMP8 (vesicle associated membrane protein 8)
- B2M (beta-2-microglobulin)
- TRIM23 (tripartite motif containing 23)
- RTN2 (reticulon 2)
- RAB30 (RAB30, member RAS oncogene family)
- BOD1 (biorientation of chromosomes in cell division 1)
- TMEM63A (transmembrane protein 63A)
- GNAI2 (G protein subunit alpha i2)
- SEC61A1 (SEC61 translocon subunit alpha 1)
- TEN1 (TEN1 subunit of CST complex)
- EFTUD2 (elongation factor Tu GTP binding domain containing 2)
- SET (SET nuclear proto-oncogene)
- LMF1 (lipase maturation factor 1)
- S100A2 (S100 calcium binding protein A2)
- MAT1A (methionine adenosyltransferase 1A)
- SUPT7L (SPT7 like, STAGA complex subunit gamma)
- FBLIM1 (filamin binding LIM protein 1)
- BHLHA15 (basic helix-loop-helix family member a15)
- HEXIM1 (HEXIM P-TEFb complex subunit 1)
- ZNF362 (zinc finger protein 362)
- RABIF (RAB interacting factor)
- ZNF317 (zinc finger protein 317)
- SUMO1 (small ubiquitin like modifier 1)
- MIB2 (MIB E3 ubiquitin protein ligase 2)
- FAM135A (family with sequence similarity 135 member A)
- PRXL2A (peroxiredoxin like 2A)
- ICOSLG (inducible T cell costimulator ligand)
- SLC2A4RG (SLC2A4 regulator)
- TM2D3 (TM2 domain containing 3)
- TBC1D14 (TBC1 domain family member 14)
- IRS2 (insulin receptor substrate 2)
- HTD2 (hydroxyacyl-thioester dehydratase type 2)
- CCND3 (cyclin D3)
- LIPT1 (lipoyltransferase 1)
- TMCO1 (transmembrane and coiled-coil domains 1)

Down-regulated or lower (148):
AASS, ABCC5, ABHD3, ABLIM3, ABTB1, ADGRV1, ADIRF, AFG1L, AGAP2, ALDH1A1, ALDH1L1, ALG3, AMN1, ANKRD46, ATP5PF, BBS1, BLOC1S5, CALD1, CDC42EP2, CHCHD1, CLTA, CUTA, DDIT4, DYSF, EIF4EBP1,
ENOX2, EPHA1, ERCC8, EVA1C, FAM110C, FAM133A, FAM219A, FBRSL1, FBXO44, FHIT, FN1, FOXRED2, FXN, FXR1, FZD7, GAB1, GFOD2, GID8, GSKIP, HDAC5, HSH2D, HYLS1, ID1, IGFBP3, JPT1,
KCTD17, KDM5B, KDM6B, KIZ, KLHL29, KMT2C, LAMA1, LAMA3, LAPTM4A, LENG1, LMOD1, LRP10, LRRC58, LSM10, MAP3K1, MBP, MEX3A, MFSD6, MID1IP1, MID2, MISP3, MRM2, MRPL12, MSRB2, MUC16,
MXRA7, MYO1G, NAA38, NDFIP2, NOTCH3, NQO2, NRP1, NUCB2, NUDT14, ODF2L, OSTM1, P2RX4, PFN2, PHYH, PITPNM2, PITX1, PLEKHG5, POLR2M, POMP, POMT1, PPP2R5B, PRELID1, PTPRD, PTPRU, PYGM,
RAB28, RANBP17, RASSF8, RBM48, RBPJL, RFNG, RNASET2, ROR1, RPGR, RPP25, SATB2, SDHAF4, SDR16C5, SH2B3, SHFL, SIDT2, SLC25A28, SLC38A12, SLC38A9, SLC41A2, SLC71A2, SOX12, SPIDR, SPRYD3, SRD5A3,
SSNA1, SVIP, SYCP1, TACSTD2, TGFB1I1, TMEM39B, TOMM5, TPM4, TRAF3IP2, TRPM7, TSTD1, UTP23, VASN, VTN, WEE1, WSB2, YBX3, YPEL5, ZBED2, ZNF296, ZNF444, ZNF672, ZNF823
